CPC006 A549 24H-niclosamide-10.0
Homo sapiens, Enrichr library LINCS L1000 Chem Pert

Set type: genes differentially expressed after treatment with a drug or compound
Resource: https://clue.io/

Up-regulated or higher (42):
- COPZ2 (coat protein complex I subunit zeta 2)
- RAP1GAP (RAP1 GTPase activating protein)
- CHRNG (cholinergic receptor nicotinic gamma subunit)
- TAX1BP1 (Tax1 binding protein 1)
- GPR22 (G protein-coupled receptor 22)
- LAP3 (leucine aminopeptidase 3)
- LOC145678
- HSPG2 (heparan sulfate proteoglycan 2)
- CDH3 (cadherin 3)
- ZNF274 (zinc finger protein 274)
- CCKAR (cholecystokinin A receptor)
- POU4F2 (POU class 4 homeobox 2)
- DCTD (dCMP deaminase)
- KIF18B (kinesin family member 18B)
- HSD17B11 (hydroxysteroid 17-beta dehydrogenase 11)
- DLEC1 (DLEC1 cilia and flagella associated protein)
- HUNK (hormonally up-regulated Neu-associated kinase)
- GUCY1B1 (guanylate cyclase 1 soluble subunit beta 1)
- KCNK5 (potassium two pore domain channel subfamily K member 5)
- PPP3CB (protein phosphatase 3 catalytic subunit beta)
- COL1A2 (collagen type I alpha 2 chain)
- IRS4 (insulin receptor substrate 4)
- NPAS2 (neuronal PAS domain protein 2)
- CASP6 (caspase 6)
- HEMK1 (HemK methyltransferase 1, mitochondrial release factors N(5)-glutamine)
- CYP3A43 (cytochrome P450 family 3 subfamily A member 43)
- DEFB1 (defensin beta 1)
- HNF4G (hepatocyte nuclear factor 4 gamma)
- TRIM13 (tripartite motif containing 13)
- GUCY1B2 (guanylate cyclase 1 soluble subunit beta 2 (pseudogene))
- HUS1 (HUS1 checkpoint clamp component)
- CYP51A1 (cytochrome P450 family 51 subfamily A member 1)
- CBLL1 (Cbl proto-oncogene like 1)
- ASMT (acetylserotonin O-methyltransferase)
- DTNA (dystrobrevin alpha)
- TBC1D1 (TBC1 domain family member 1)
- CRBN (cereblon)
- FZD1 (frizzled class receptor 1)
- PLPBP (pyridoxal phosphate binding protein)
- COL1A1 (collagen type I alpha 1 chain)
- NOX1 (NADPH oxidase 1)
- ARID5B (AT-rich interaction domain 5B)

Down-regulated or lower (42):
ACTB, ADGRE3, AKT1, ANKRD12, ARHGEF2, ATF4, ATXN7L1, B3GALT1, BAD, BAHD1, BCAT1, BGN, BNC2, BTC, CAMK2A, CD81, CDC16, CDC6, CDKN2D, CES3, CHD3, CHI3L1, CHL1, CROCCP3, CSGALNACT2,
DFFB, EIF4EBP1, EP300, ESRRA, ESS2, FLAD1, GRM1, IKBKE, ITGA2B, KLHL21, NALF2, NENF, NRAS, SGCB, SMC4, TMCO1, TOR1A
